# CPD003 PC3 6H-rosiglitazone hydrochloride-10.0

Organism: Homo sapiens
Source: Enrichr library LINCS L1000 Chem Pert
Set type: genes differentially expressed after treatment with a drug or compound
Resource: https://clue.io/

Up-regulated or higher (31):
ANAPC5, BCL6, CACNA1G, COX7B, CYP2A7P1, DR1, FERMT2, GNAI3, GOLT1B, H2BC21, HCRT, KIF15, KNG1, LOC145678, LOX, MARCKS, MEAK7, MPP3, MRM1, NOX4, OTOF, PRDX3, RPA2, RTN3, SACM1L,
UTP14A, ZNF783, ZNF79, ZNHIT2, ZNHIT3, ZNHIT6

Down-regulated or lower (53):
ABCA5, ABCF3, ACSBG1, ADCY2, AFF1, AGPAT1, AIRIM, ALDH9A1, ALDOA, ALX3, ANKRA2, AP1M2, ARHGAP25, ARHGEF18, ARPC2, ARSD, ATP6V0E1, ATXN7L1, BIRC2, BMP7, BNC2, BRD4, CASP3, CD7, CEP83,
CHN2, CILP, CLDN14, CLEC1B, DCAF6, DHRS2, DPT, EDNRA, EPHB2, ESRRA, FASTKD5, GJB5, GTF2H3, HMGCR, IGF2R, KCND3, LINC00574, METTL4, NALF2, NIPSNAP1, NOC2L, NUP133, OXA1L, PPIG, PRKACA,
PRKCD, RPAP1, TATDN2
